Gene list: FAM20C
Species: Homo sapiens
Database: Harmonizome dataset CM4AI KOLF21J CRISPRi Gene Perturbation Atlas
Description: family with sequence similarity 20, member C. This gene encodes a member of the family of secreted protein kinases. The encoded protein binds calcium and phosphorylates proteins involved in bone mineralization. Mutations in this gene are associated with the autosomal recessive disorder Raine syndrome. [provided by RefSeq, Apr 2014] (NCBI Entrez Gene Database, 56975)
Set type: gene perturbation
Association: gene-gene perturbation associations by differential expression of gene A following perturbation of gene B
Measurement: gene expression by RNA-seq

Increased expression (212):
RHOJ, PREP, HMGCLL1, HSPB2, ABHD1, FGD2, LPA, SPDYE2B, RHOXF2, C9, CLDN22, KCNN4, SDSL, TRPM2, TUBB8, MYO1G, SPEGNB, KRT78, CIMAP1B, PI16, HLF, CD300LG, LILRA5, TAS2R38, USH1G,
ABCC9, NRN1, FAM187B, HRH4, NTRK1, TMPRSS11F, TMPRSS11A, ACOT1, DNAJC5B, MMP20, S100A1, OC90, TRIM40, NRROS, OR52E8, GIMAP2, LTB4R2, SH3BGRL2, OLFM4, PCDHGB3, TM4SF1, PRODH2, S100A3, SIGLECL1, HBA1,
DIRAS3, SPMIP10, RD3, KRT80, ZNF729, TREX2, ASB4, FOXC2, KHDC1L, KL, MYH6, SCEL, CD300LF, CIMIP2A, CIMAP1C, GSG1L2, NFILZ, PMIS2, CPHXL2, ELFN2, TYROBP, FRK, OPN5, C7, OLAH,
CCR6, EDAR, PTGDR2, CCDC17, TLR8, REG4, SLC35D3, CD79A, CATSPER3, SIM2, S100B, SPDYC, C1QL4, SH3TC1, AWAT1, ADGRG1, TLR4, DNASE2B, TOLLIP, SLC39A12, ASB9, HCRT, CST7, EDN1, BCL2L15,
GCGR, LRRC32, DAOA, FEZF2, PLEKHS1, CIDEC, SPRN, TBC1D28, LPAR5, AQP10, SERPINB2, KLHL1, SLC38A8, SLC22A24, ISL1, PCDHGA2, CRADD, C2CD4B, SYNGR4, SLC6A14, HMGCS2, HPX, RNASE12, KLF1, KCNV1,
TBX1, ABT1, CTSS, LRRC74A, RNF39, AMPD1, ANXA2R, NRSN1, TPH1, SCIN, RIIAD1, LRRC24, PMCH, SPAG6, LY6G6C, EVPL, ISLR2, KCNA2, PCDHAC2, PPP1R3A, LAMB3, KCNA5, RNF141, TMPRSS13, FOXP3,
RAB5B, TTC27, CARMIL3, CDH15, GOLGA6B, OR56A3, APOBEC3H, PIGK, PTAFR, KCNMB4, WWOX, EVL, RNF26, NFKBIZ, MAP3K7, C6orf163, H3-7, ZNF324B, MYPN, TDP2, ATP2B3, AP3D1, ESYT3, SIDT1, RSKR,
IRX4, SNX8, PHF23, C1QL2, FAM209A, RSRP1, GLG1, DTNBP1, ZHX2, SLC16A12, CDH22, MAFK, FILIP1, ZNF655, FAM151B, SYCP2L, RDH12, MFGE8, CC2D2A, METTL27, FXYD6, ZNF280D, CFAP126, FH, SCAND1,
FAM43A, ERG28, TMEM175, CSNK1E, PIP4P1, BTLA, ERAS, SLC22A9, S100A14, NOX4, SPDYE3, MICU3

Decreased expression (109):
- SCN2A (sodium voltage-gated channel alpha subunit 2)
- LDHAL6A (lactate dehydrogenase A like 6A)
- THEM6 (thioesterase superfamily member 6)
- CACNA2D4 (calcium voltage-gated channel auxiliary subunit alpha2delta 4)
- PDZRN4 (PDZ domain containing ring finger 4)
- ADIRF (adipogenesis regulatory factor)
- SLC11A1 (solute carrier family 11 member 1)
- ZHX1 (zinc fingers and homeoboxes 1)
- CCDC110 (coiled-coil domain containing 110)
- BCO2 (beta-carotene oxygenase 2)
- GIT1 (GIT ArfGAP 1)
- ZNF718 (zinc finger protein 718)
- MRO (maestro)
- ACIN1 (apoptotic chromatin condensation inducer 1)
- CDCP2 (CUB domain containing protein 2)
- PCDH8 (protocadherin 8)
- THPO (thrombopoietin)
- CST11 (cystatin 11)
- PLA2G4D (phospholipase A2 group IVD)
- TMEM121 (transmembrane protein 121)
- SLC6A18 (solute carrier family 6 member 18)
- C17orf113 (chromosome 17 open reading frame 113)
- POU3F2 (POU class 3 homeobox 2)
- RNASE6 (ribonuclease A family member 6)
- XCL1 (X-C motif chemokine ligand 1)
- MEI1 (meiotic double-stranded break formation protein 1)
- OLIG2 (oligodendrocyte transcription factor 2)
- PCDHB6 (protocadherin beta 6)
- C17orf107 (chromosome 17 open reading frame 107)
- AP5B1 (adaptor related protein complex 5 subunit beta 1)
- ACER1 (alkaline ceramidase 1)
- ASB5 (ankyrin repeat and SOCS box containing 5)
- PCDHGA9 (protocadherin gamma subfamily A, 9)
- KLK4 (kallikrein related peptidase 4)
- IMPG1 (interphotoreceptor matrix proteoglycan 1)
- BTNL9 (butyrophilin like 9)
- IDI2 (isopentenyl-diphosphate delta isomerase 2)
- P2RY13 (purinergic receptor P2Y13)
- NAT2 (N-acetyltransferase 2)
- KCNK7 (potassium two pore domain channel subfamily K member 7)
- ALDH3B1 (aldehyde dehydrogenase 3 family member B1)
- FAM20C (FAM20C golgi associated secretory pathway kinase)
- CYP2F1 (cytochrome P450 family 2 subfamily F member 1)
- AKAP8L (A-kinase anchoring protein 8 like)
- TFAP2E (transcription factor AP-2 epsilon)
- MYORG (myogenesis regulating glycosidase)
- AKAP14 (A-kinase anchoring protein 14)
- GCNT1 (glucosaminyl (N-acetyl) transferase 1)
- OGFOD2 (2-oxoglutarate and iron dependent oxygenase domain containing 2)
- PCDH20 (protocadherin 20)
- CCDC141 (coiled-coil domain containing 141)
- RFPL2 (ret finger protein like 2)
- VWA5B1 (von Willebrand factor A domain containing 5B1)
- CZIB (CXXC motif containing zinc binding protein)
- BUD13 (BUD13 spliceosome associated protein)
- EVI2B (ecotropic viral integration site 2B)
- FANCC (FA complementation group C)
- EFTUD2 (elongation factor Tu GTP binding domain containing 2)
- HPF1 (histone PARylation factor 1)
- APBB3 (amyloid beta precursor protein binding family B member 3)
- DNMT3B (DNA methyltransferase 3 beta)
- ALDH2 (aldehyde dehydrogenase 2 family member)
- MNS1 (meiosis specific nuclear structural 1)
- ARPC2 (actin related protein 2/3 complex subunit 2)
- TNRC18 (trinucleotide repeat containing 18)
- SLC25A25 (solute carrier family 25 member 25)
- BCL10 (BCL10 immune signaling adaptor)
- MSN (moesin)
- SMIM10L2B (small integral membrane protein 10 like 2B)
- FERMT3 (FERM domain containing kindlin 3)
- NTF3 (neurotrophin 3)
- CNR1 (cannabinoid receptor 1)
- INSM1 (INSM transcriptional repressor 1)
- PXMP4 (peroxisomal membrane protein 4)
- ARHGAP8 (Rho GTPase activating protein 8)
- RCE1 (Ras converting CAAX endopeptidase 1)
- RAB37 (RAB37, member RAS oncogene family)
- MND1 (meiotic nuclear divisions 1)
- ATP6V0A4 (ATPase H+ transporting V0 subunit a4)
- SEC14L2 (SEC14 like lipid binding 2)
- HTR1F (5-hydroxytryptamine receptor 1F)
- MSANTD3 (Myb/SANT DNA binding domain containing 3)
- SLC5A5 (solute carrier family 5 member 5)
- IZUMO2 (IZUMO family member 2)
- POLD3 (DNA polymerase delta 3, accessory subunit)
- CYP4Z1 (cytochrome P450 family 4 subfamily Z member 1)
- FZD3 (frizzled class receptor 3)
- RASL10B (RAS like family 10 member B)
- KCNE3 (potassium voltage-gated channel subfamily E regulatory subunit 3)
- SYS1 (SYS1 golgi trafficking protein)
- ME2 (malic enzyme 2)
- LIPG (lipase G, endothelial type)
- ARID5A (AT-rich interaction domain 5A)
- PRPF8 (pre-mRNA processing factor 8)
- PGAP3 (post-GPI attachment to proteins phospholipase 3)
- SPART (spartin)
- TNN (tenascin N)
- ARHGEF15 (Rho guanine nucleotide exchange factor 15)
- HCLS1 (hematopoietic cell-specific Lyn substrate 1)
- NCALD (neurocalcin delta)
- FBRS (fibrosin)
- PDHX (pyruvate dehydrogenase complex component X)
- EID2B (EP300 interacting inhibitor of differentiation 2B)
- BCHE (butyrylcholinesterase)
- CC2D2B (coiled-coil and C2 domain containing 2B)
- FLOT1 (flotillin 1)
- JTB (jumping translocation breakpoint)
- ADGRE5 (adhesion G protein-coupled receptor E5)
- PARD6B (par-6 family cell polarity regulator beta)
